Organism: Homo sapiens
Source: Enrichr library LINCS L1000 Chem Pert Consensus Sigs
Set type: genes differentially expressed after treatment with a drug or compound
Resource: https://maayanlab.cloud/sigcom-lincs/#/Download

Up-regulated or higher (247):
DUSP7, SP3, CAPN3, RPP38, PUF60, KIF1A, MFAP5, HOXC6, AKR1C3, ABCG2, SLC47A1, HBB, FBLN2, SPRED2, CXCL14, SRP72, TGFBI, CD200, ERG, RSF1, TDG, NPTX2, BHLHE41, PWP1, RAB38,
PROCR, PLIN2, REC8, DLX2, NR3C1, AQP1, MAP4K4, CCL20, SLC30A1, BMI1, ST6GALNAC2, MSN, ISYNA1, ARHGDIB, AMIGO2, RAPGEF5, CLIC2, GOLGA4, EEF1D, FOS, COMP, KRT17, VAMP8, MS4A4A, LAMC1,
PLTP, MN1, REEP1, APOBEC3G, ITGA8, CXCL2, RUNX1, LY6E, IMPDH2, S100A8, APOLD1, SNRNP40, PITX2, TNNT1, SLC75A1, ODC1, CPM, GNAI1, LDLRAD4, SORBS3, MANF, MAF, FKBP14, PPIB, KLRK1,
RPS4Y1, CXCR4, QPRT, NUSAP1, RNASE1, UGP2, ASH2L, EIF3D, ALPK3, HEY2, FGB, SNRPD3, VCP, JPT2, MEF2C, IL1A, IPO13, UCHL1, DCLK1, CCN3, PIP, TPST2, BST2, OPN3, CHEK2,
PRTN3, TBL1XR1, CRLF1, CYB5R1, TRIM14, LAGE3, RGS5, RAB13, DNA2, SLC1A4, KIAA0753, PLAAT3, SUV39H1, MCTP2, CGA, PHLDA3, JCHAIN, AMPH, MMADHC, PAK1, MLLT11, SHC1, SIRT1, AMMECR1, HOXC10,
ZNF217, SMPDL3B, BCL11A, HDAC9, PIK3C2B, RRP1B, NEFM, KCNS3, SLC19A3, SEMA3C, ESR1, MLH1, DNAJA3, DEGS1, NCKAP1L, HSPA1A, STIMATE, CTSS, HSPA8, HS3ST2, PARK7, SLC2A5, CCND2, PDE2A, PRIM1,
PCNA, PCBP2, FRMD4B, VCAM1, MMP7, REL, ANO1, MAP7, RRS1, SLC43A3, IL13RA2, RRM2, POLD3, PBLD, PRAME, QPCT, CSRP1, KMO, ELANE, GJA1, NVL, SPINK1, SLC2A6, STUB1, NARS2,
ATP11B, CLPX, RBM34, EPHA3, CAPN2, SUPV3L1, MGP, RNF128, PLVAP, NANOG, RNMT, MSH2, CYP1B1, ZMPSTE24, ACOT9, TNFAIP2, LIN28A, HOPX, CDCA4, PRSS21, PDGFD, UTP14A, SRSF5, RHOA, MTM1,
FERMT1, ALG8, KPNA6, GUCY1A1, BRCC3, ZW10, LAPTM4B, PNO1, RAB4A, HAT1, GAL, HMGB3, STAP2, DLD, EFHD1, RPA2, FRZB, KIF14, TPD52L2, CHMP6, NSG1, VAT1, EIF2S3, CASP10, ACTC1,
GALNT14, ARHGAP17, HPGD, KRT14, HELLS, ECM1, FANCG, C2CD5, SETBP1, UVRAG, TENT5C, CDC25A, SLC46A3, RRAGA, TERF1, FBXO28, IFI6, AEBP1, INTS7, LAMC2, NMB, CRABP1

Down-regulated or lower (250):
CCNB2, ATP6V0E2, PRKACA, S100P, MBOAT7, NBL1, DHRS2, TAGLN2, GATM, TCF21, NQO2, SCGB1A1, ADGRE5, TRPC1, SPON2, LSM5, RIDA, HMGB2, EREG, ALB, LGALS2, MYH14, SDC2, PCDH9, CD4,
DOCK4, MGLL, CTNND2, CCR7, NACC2, ADGRG6, FABP5, COBL, RIPOR2, ZEB1, MORC4, CHP1, ANXA3, ATP1A1, CST3, RBP1, SSBP2, TSPAN13, APOA1, LAT2, F3, SCNN1A, TPM4, RRP12, MLPH,
TGFBR2, PAFAH1B1, ARF5, PDZD8, PDZD2, TF, HPRT1, SLC12A7, NEU1, SNAP25, DENND2D, TLK2, RELN, PEG10, PHLDA2, LYRM4, RHOBTB3, HLA-G, PKIG, DST, GPER1, SLC67A1, MAOB, ZBED2, CYP2E1,
SELL, CD3D, BRD4, S100A14, DDAH1, PRKD1, NEBL, CLU, P2RY13, TADA3, DPEP1, CAPRIN2, SKAP2, ELOVL2, LEPR, CAPG, TIMM22, TSPAN12, BAG2, IL1R1, ASNS, XCL1, GBP1, NECTIN3, ANXA1,
AP1S1, PRKCA, TFF3, ABHD6, CD48, PAK4, CEMIP, FAIM, SLC4A4, PTPRN2, WFS1, TSPYL5, APOC2, TNC, STK17A, ALDOB, STARD3, SECTM1, FYB1, AHNAK, WLS, PSIP1, SLC35A3, PLBD1, RCAN1,
AKAP12, EEIG1, GPR137B, AKR1B10, NR2F1, CALB1, ALDH1A1, F2RL1, VEGFA, FPR1, NOSIP, TPM1, ITK, HLA-F, GOLT1B, SERPINA3, ANXA9, CD44, SPOCK2, STXBP2, ABLIM1, CHN1, CORO1A, FRY, THBS1,
NT5E, CPD, ID4, APH1A, STXBP6, AUTS2, CHL1, IL32, PDZK1, DUT, TBC1D9B, TUBB2A, KRT19, EPHX1, CRYBG1, ETS2, SLC9D1, GBP2, ACTN1, PEX11A, PITX1, ABHD2, PCSK1N, WDFY3, PRKAR2B,
ADORA2B, TM6SF1, AHCYL1, PHKA1, KIF5C, CTSZ, PYCR1, CCL19, LMO4, LCK, METRN, STEAP1, PCTP, SERPINB1, TAP1, GASK1B, TES, RASGRP1, EGR3, ACTN4, MGAT4B, FNBP1L, STK39, SESN1, KDELR3,
COCH, EFEMP1, SGCE, CDC20, SLC38A1, RGCC, SLC1A1, PALLD, GRB7, LMCD1, COQ8A, ALCAM, FNTB, CNN2, LRRN3, PEG3, OLFM4, SPTAN1, IRF1, CD58, RGS16, CYP51A1, DHCR24, COPS7A, PDE8B,
KRT8, DHRS7, ZSCAN18, CPQ, CLIP2, TNIK, CXCL13, FGFR3, MME, ZFP36L1, MAL, CSTA, SMCO4, IGF2BP3, CXCL9, MSMO1, SCG2, LIN7A, RBL2, CD27, HMGCS1, CRISPLD2, TSPAN5, ANPEP, PTGS2

Gene list: DBPR-108
